Organism: Homo sapiens
Source: Enrichr library MCF7 Perturbations from GEO
Set type: genes differentially expressed in MCF7 cells after a perturbation
Resource: http://www.ncbi.nlm.nih.gov/geo/

Up-regulated or higher (209):
IKBIP, SLC25A51P1, PAGE5, LOC100288675, PIM2, TNFRSF10B, IL18RAP, YBEY, FEM1B, MRPL44, DYNLRB1, HAPSTR1, NEXN, POLR2M, LOC143286, MCF2, ZNF354B, SDE2, LINC00578, LIF, UNC5B-AS1, PLAU, LVRN, ZMAT3, PLK3,
CRTC3, NRXN3, SHISA9, S100A9, KLHL11, SLC52A1, EHMT1, OR52K2, CATSPERB, RSRP1, AFG2B, MGARP, SPCS3, SESN1, GOLIM4, ARHGAP5, LSM12, PMS2P3, PRF1, RNF152, IZUMO1, DPP4, SLC22A1, LY6D, EDN2,
ADAM32, LOC100507191, PCDHGC5, ZBTB43, SELENOV, TMEM161B-DT, ID2, LOC90834, E2F7, CDH18, NYNRIN, ADRA2A, GADD45A, ZSCAN20, SLC25A52, FRZB, DCX, ABCG5, STAR, PI15, PALM3, TAF13, EPB41L5, LOC100507377, MAB21L2,
INPP5D, CDKN1A, LINC01140, APOC4, SERINC5, LOC338620, RGN, HSPA4L, IL20, APOBEC3H, MDM2, SUGT1P3, VCPIP1, GNGT1, SLED1, GATA1, AEN, ZNF79, GAN, TNFRSF11B, FMR1NB, MIA, PMAIP1, GLIPR1, IL20RB,
SEPTIN7P9, EDA2R, RLIM, DND1, PPP1R14C, HHLA1, SLC10A4, SERPINC1, GPR87, LOC400684, PPTC7, TNFRSF10C, SRRT, LOC100996579, SLC3A1, SPDYA, LINC01588, XRRA1, LCT, RFX7, TTTY21, TCF20, FST, SKP2, NPBWR2,
SLC5A4, LOC100133616, GJB7, SLC30A1, TOB1, ZFP2, ZNF473CR, SYCP3, OR8K3, SLC5A11, RPS27L, LCOR, ZNF876P, GPRC5D, OR2W1, LOC643802, LYG1, SLC60A1, NDST3, TRIAP1, GNRHR2, CSNK1G1, INKA2, FDXR, TXNIP,
ING3, LINC-PINT, HUS1B, C8orf44, AMZ1, B3GAT2, HMOX1, ID3, ABCC2, TUFT1, SYT10, ARPC4, CALCR, RBM33, GRIN2C, C21orf91, C11orf40, LSMEM1, SESN2, LCE2D, PFN3, INTU, ANKRD19P, KCNAB3, CSTL1,
RNF32-DT, EFCAB10, TBX15, VEGFD, FAS, NOTCH1, OR5A1, TRGV5, MARVELD2, UCP3, GADD45G, APRG1, BTG2, TYMSOS, SLC6A19, ARRDC4, RNASE2CP, ZNF750, ZNF397, ACTA2, SMAD5, LOC157562, TIGAR, DNAI7, OR11A1,
PHLDA3, TAS2R20, ZNF772, PKD1L3, MSMB, FOXN2, RPL27A, GDF15, IQCN

Down-regulated or lower (391):
UBQLN4, THAP7-AS1, WDR76, FGFBP3, CEP70, GALNT12, ANO8, THNSL1, ADAM10, LINC00689, ABR, VAV2, DMRTC1, BRAF, MKI67, LOC101927746, EXOC6, TOP2A, GLDN, PROC, TRMT10A, LDLRAD4, TMEM147-AS1, SLC8B1, IQCH-AS1,
MPDZ, TMEM178B, NDC80, SRBD1, GRK5, NEK2, BBS9, FAHD2CP, PRDM12, DBIL5P, FKBP5, ANAPC7, HLCS, RALGAPB, FAM78A, FIG4, IWS1, GTSE1, TBC1D22A, CHKB, PARP12, NKX3-2, SLC45A3, DHTKD1, APCDD1,
HERPUD2, MICAL2, SSX2IP, MTFR2, ATP6V0E2-AS1, ACTR1B, PLSCR1, DCUN1D4, ERI1, PIMREG, SAXO6, FAR2P1, FBXO4, HNRNPL, CEP55, ST7-AS1, ANKS6, MYO6, MAGED4B, PPP4R3B, RMI1, HACE1, LOC401052, DEPDC1B, RDH12,
N4BP2L1, LAP3, PRKCA, PDS5B, KIF20B, MCM3, NPNT, MICAL3, PSKH1, GNA14, SVIL, ITCH, PSD4, DOCK9-DT, SKA1, PLEKHG4, STK39, ZNRF2P1, GRTP1, ELOVL4, RMDN2, CLK2, CKAP5, KIF18A, RCCD1,
REPS2, LGALS8-AS1, ECT2, CRIPAK, CCM2L, MSH2, TRIM2, KIF15, CIT, TBL3, CDC25C, LOC100288846, PHF14, PTGR2, STARD3NL, FAM218A, BDKRB2, GOLGA5, CPNE2, MAD1L1, RWDD4, FAM114A1, ERVMER34-1, SLC45A4, SPIRE2,
TFRC, EXO1, ZC2HC1A, TP53INP2, H2AX, GOLGA1, GGACT, NPHP4, RUMY4, FUT8-AS1, HOTAIR, GRIPAP1, AGL, EMB, AFG3L1P, RIOX2, TMEM94, BIVM, MIR210HG, APOLD1, NXPH1, SEMA4D, C1orf21, PHF21B, PCM1,
TICRR, ZNF527, NXN, TROAP, SCARNA17, LMO3, INPP5A, BUB1, PCBP3, TNS3, FSTL5, ROCK2, TBC1D30, KLHL5, TP53, ZNF594, ADCK1, NCAPG, NCAPG2, USP25, RABGAP1L, CENPF, CTNNB1, CERS5, TTLL1,
PLCB3, ITGAV, TMEM170B, PLCG1, MNS1, LZTFL1, WDR70, NEIL3, ESYT2, GUSBP3, SLC9A3-OT1, TFAP2C, PPP1CB, HJURP, MTSS1, OSBPL5, OOEP, PDE9A, LINC00886, HPCA, ACSL3, ZFYVE28, ATAD2B, ACSF3, LRPPRC,
LRRC75A, LHX4, NECAB1, PI4K2B, METTL3, BUB1B, RPH3AL, DOK1, NEIL2, STIL, NMD3, TRMU, RACGAP1P1, ATP7A, EIF2B5, NIPSNAP2, GOLGA8A, HMMR, ABLIM2, PLS1, LRP8, TXNRD3, QPCTL, IFT140, POU2F3,
BDKRB1, MYO5C, CWF19L2, GPATCH2L, PRDM16, RHPN1-AS1, CDKN1C, DIMT1, DLGAP5, MAP2K5, PEX3, MOV10, RNF166, CDH11, THOC2, DDX46, DAPK2, CENPA, CDK5RAP1, PRRX2, OSER1-DT, PIGK, EHMT1, PRKAR2B, MAGI2,
SFI1, NDE1, SRSF5, KIF5C, EFCC1, C4orf46, ZNF251, SYNDIG1, CDKN2C, LOC100130417, CARS1, HOXC11, CABLES2, RAB12, NMNAT1, TPX2, ATXN1, SACK1D, CENPC, CENPE, LINC01003, ANKZF1, ZMYM4, SMOC2, SLC12A5,
TMEM130, KIF20A, TMX3, C10orf143, CAPZA1, MIS18BP1, CENPK, SPATA6L, AFG3L2, FAM161A, FAM168A, NUSAP1, SLC35A3, CCDC68, TAFA5, CDCA7, CNPY4, KBTBD11, TEKT4P2, SPG11, H1-5, FBXO36, LINC00849, WWC3, NUP62CL,
CARD10, SPIN3, EFHD1, EXTL2, SRSF6, QTGAL, DYNC2I1, NRBP2, MYO1E, FBXO10, JAKMIP1, LOC155060, ANKRD36BP1, FAM199X, AJAP1, CDC45, RAD18, VPS8, BAIAP3, SLC30A9, PRMT3, UBE4B, ZNF37BP, HINFP, NEAT1,
SASS6, FOXRED1, SPHAR, CAD, SEC23IP, LINC01963, RAD51AP1, GABPB1-IT1, SMURF2, GCOM1, CXXC4, CUL7, LOC399491, SMC1B, ZNF519, RNASE4, PRR22, TTK, MIR9-2HG, RAI14, TASOR, COA5, PDK1, SKIDA1, MKNK1,
KIF14, HPCAL1, SPC25, ANLN, HPS3, ICA1L, METAP2, LOC100289230, FURIN, SHANK2, MBNL3, GRK6, FAM120B, STK24-AS1, PZP, INTS6L, PLK1, KIF4A, CCDC77, ODAD4, TIA1, PICK1, SPC24, CENPI, PRC1,
TRIM66, PLEKHH1, ARFGAP2, PPP6R3, FLJ45248, STRN3, FAM226A, TBC1D16, ZNF469, TBCK, PDCD6IP, NEDD4L, NFATC2IP, SENP7, VMAC, TUBAL3

Gene list: 5-Fluoro-Uracil (5FU) for 10 hrs GSE24065 mcf7:493
Study: GSE24065
